Genes Changed In HD Vs Control iPSCs Before Differentiation GSE109534
Homo sapiens, Enrichr library HDSigDB Human 2021

Study: GSE109534
Set type: gene signatures collected for Huntington's disease research
Resource: https://www.hdinhd.org/

Genes (142):
ABCG2 ACSM3 ALG10 ALG10B ALKAL2 BAX BTBD6 C1RL CACNA1B CDKN1A CDYL CENPN COL22A1 COL5A3 COX6B2 CYP27A1 DDB2 DHTKD1 DLGAP1 DNAJA1 DSEL EDA2R EHD2 EIF5A EIF5AL1
ENPP5 FABP5 FABP5P3 FGF11 FGF19 FOSL1 FOXJ1 GABRE GDF15 GDF3 GRIK2 GTF3C6 GXYLT2 HELZ HERC3 HLA-DQB1 HLA-DQB2 HMGN3 HMX2 HNRNPDL IGFBP2 INPP5D JAK3 KDM5B KITLG
KLHL36 KRT10 LHFPL6 MAF MAT2A MOXD1 MRPL1 MT1X MT2A NANOG NANOGP1 NANOGP8 NCOA5 NKX1-2 NMU NPTX1 NRP2 NUDT12 NXT1 OPTN PAG1 PDCD5 PDE4C PDGFRA PDZD4
PGPEP1 PHLDA3 PHYHIP PI4K2B PIK3R5 PIN4 PITPNM3 PLCG2 PLK2 POU3F1 PPFIA3 PPM1D PRX PTP4A1 PXMP2 PYGL PYURF RAB3IL1 RAD54B RGS7 RORA RPL36A RPS27L RRAS RRM2
RTL8A RTL8B RTL8C SDC1 SESN1 SFPQ SHISA2 SLC17A7 SLC27A1 SLC35F6 SLC9A7 SMIM24 SOCS2 SOCS3 SPATA18 SSC4D SUSD5 SYN3 SYT7 TFPI2 TIGAR TMA7 TMA7B TMEM97 TNFRSF10A
TNFRSF10B TNFRSF10C TNFRSF10D TNNI3 TP53 TRIAP1 TRPC4 UHRF1 UPK1A VWCE ZIC2 ZIC5 ZNF486 ZNF506 ZNF679 ZNF722 ZNF735
